Organism: Homo sapiens
Source: Enrichr library LINCS L1000 Chem Pert Consensus Sigs
Set type: genes differentially expressed after treatment with a drug or compound
Resource: https://maayanlab.cloud/sigcom-lincs/#/Download

Up-regulated or higher (241):
ADAM10, AFF1, AIM2, AK4, ALDH1A1, ALDH1A2, ALDH2, ALDOC, ANKRD17, ANO10, ANP32E, ANXA1, AP1S2, ASAP2, ATP11B, ATP6V0E2, BAMBI, BCLAF1, BEX1, BEX4, BLM, BLNK, BNC2, BPHL, C1GALT1,
CA12, CAPG, CARMIL1, CBS, CD200, CD27, CD40, CD9, CDCP1, CDK14, CELSR2, CEMIP, CHI3L1, CHL1, CIAO3, CLC, CLEC11A, COCH, COG7, COL11A1, CORO2B, CREB3L2, CRTC3, CSRP2, CST7,
CSTA, CSTB, CXCR4, CYP1B1, CYP51A1, DAXX, DCBLD2, DCLRE1C, DDIT4, DHCR24, DHTKD1, DUOX2, EBP, ECM1, EEIG1, EHBP1, EHMT2, ENO2, EPB41L3, ERG28, EXOSC4, FADS1, FADS2, FAM117A, FAM171A1,
FDFT1, FDPS, FHIT, FLOT1, FUCA1, GALNT12, GALNT3, GATAD1, GLUL, GMPS, GOLGA8A, GPATCH8, GPNMB, GPR137B, GSDME, GSN, GSTP1, GTF2IRD1, HACD1, HDDC2, HEBP2, HGSNAT, HIRA, HK2, HMGA1,
HMGA2, HMGB2, HMGCS1, HOXB7, HP, HSD11B2, HSD17B7, HSPA2, IDI1, IFRD2, IGFBP5, IGFBP6, IL1RN, IL2RG, INPP5F, INSIG1, IQGAP1, ITGB1BP1, IVNS1ABP, JAG1, KCNJ15, KDELR3, KDM5B, KIF14, KLHL24,
KLK10, KRT13, LAMP3, LANCL2, LCK, LCN2, LEF1, LPAR6, LSS, LTF, MAD1L1, MAGI2, MAL, MEF2C, METRN, MMP12, MMP9, MPHOSPH8, MSMO1, MSRB2, MYH10, NCBP2, NEBL, NEFM, NELL2,
NFE2L1, NFE2L3, NME4, NPTX1, NSDHL, NT5E, NUDT3, ODC1, OGA, OGDHL, PBX3, PCGF2, PCNA, PDZK1IP1, PGAM1, PI3, PIK3CB, PIP4K2B, PIR, PLAU, PMEL, PRNP, PRP4K, PRSS21, PSIP1,
PTBP3, PTGER3, RAB11FIP2, RARRES1, RCBTB2, RDH11, RHCG, RNASE3, RNF144A, RNH1, RRAGD, RTN3, S100A7, S100A9, SATB1, SAV1, SCD, SELENOP, SEMA4D, SERINC5, SERPINB3, SERPINB4, SFRP4, SINHCAF, SIRAL2,
SLC2A3, SLC37A4, SLC6A15, SLC7A7, SLC7A8, SORBS1, SORD, SORT1, SPP1, SPRR3, SQLE, SREBF2, ST6GAL1, STAM, STEAP1, STX10, SUN1, TCFL5, TCL1A, TCN1, TFF1, TG, TGFBR2, THBS2, TLK2,
TMEM158, TMEM230, TRAPPC3, TRIB2, TRIP6, TSPAN1, TSPO, TUBB, TUBB2A, UPF2, VEGFA, VOPP1, WFDC2, YME1L1, ZFP36L2, ZNF91

Down-regulated or lower (246):
SDC4, CDC42, AADAC, PON2, ARHGAP29, TNNT1, ID2, KCNS3, PLEKHA5, MNAT1, BAALC, FOXA1, PLXND1, LAMC1, GGT1, NDP, TENT5A, AQP3, BIRC2, LPCAT1, MT1G, ZCCHC10, KRT8, LYPLA1, PSMB4,
MT2A, AKR1C3, SFTPB, P2RY14, SMPDL3A, MT1HL1, TLE4, CLGN, GNG11, CCL2, CXCL14, MMP2, CLEC3B, KRT2, CLU, SCGN, ELOVL4, ISG15, CD302, ETFA, LOXL2, CILP, CRABP1, MKNK1, ABCG2,
PPP1R3C, GPM6A, UGT2B28, CA3, NXT2, HSPA8, MGLL, VAMP8, LIMS1, RRP12, RUNX3, GGTLC1, LDOC1, FILIP1L, EPB41L4B, TSPAN4, CDKN1B, FHOD1, HPGD, MT1F, CCL8, TCIM, TSC22D1, ADGRF5, LY6E,
GOLT1B, ANOS1, TOX, TFPI2, ATP2B1, HABP2, SFTPA2, TOB1, CRK, SDC1, NEK7, CXCL2, IGFBP3, NOTCH2NLA, TM4SF4, RGS13, TMEM100, IARS2, TFEC, ATP6V1D, MT1M, PON3, IGFBP1, ABCG1, CITED2,
PDGFC, HOPX, FOXF1, STC2, EEF1A2, SLC25A14, BMP4, EIF2S1, TFPI, ARHGDIB, CLEC2B, SLC34A2, GUCY1A1, ADGRL2, HNMT, MT1X, REG3A, C3, VPS72, RNASE1, SPARCL1, BAD, CPM, CYB5A, MT1E,
S100A4, TCEAL1, ZNF552, CP, PLCB1, FBP1, SLC75A1, SAR1B, MS4A4A, COMMD8, SRGN, VWF, LAMP5, TAGLN2, PCSK6, PFDN5, KRT7, PSMA6, PLEKHM1, TRPS1, NAT1, FBN2, TSPAN13, GCH1, CFH,
UCP2, TPD52, C1QB, CPB1, TXNDC9, MRPL20, LYZ, PCGF3, NOVA1, COL3A1, CSRP1, DAPK1, ETNK1, OXTR, NR3C1, GABRP, DNAJA3, SUB1, LYPD1, PDLIM3, PSMA4, GABARAPL2, GSTM3, MAP3K8, GYG1,
PSMB10, DLK1, INHBB, PID1, PNMA2, BTBD3, C1QA, SFN, UGT2B15, SCGB1A1, SCGB2A2, JCHAIN, NKX2-1, NIT1, FSD1, RGS16, TNS3, KRT18, FGFR1, PLAGL1, ARFIP1, IQGAP2, MRPL13, DPP4, RBM3,
STK10, CX3CL1, MT1H, PLIN2, NNMT, LAPTM4B, SYNM, EPS8, LPL, HAL, MYBPC1, FERMT2, CLDN5, FBLN2, ANXA4, SCGB1D2, PQBP1, RTN2, ABCC3, CPS1, SSR2, NOTCH2, ASCL1, MCAM, KRT23,
C4BPA, NFATC3, MFAP4, DRAM1, PSMB8, ALOX15B, CA2, SLC30A1, SPINK1, PROM1, TSNAX, FRY, PTPRN2, MN1, SLC22A4, AXL, TMEM165, TMSB15A, AMIGO2, LGALS3, LY6H

Gene list: Dabigatran-Etexilate
